Gene list: BRD-K12683022
Species: Homo sapiens
Database: Harmonizome dataset LINCS L1000 CMAP Chemical Perturbation Consensus Signatures
Set type: small molecule perturbation
Association: gene-small molecule associations by differential expression of gene following small molecule perturbation
Measurement: gene expression by L1000 assay

Increased expression (228):
FAT1, FIG4, TCIRG1, MED12, NLRP2, HLA-C, AMBN, CFAP44, STX4, NONO, RPL6, PTPRF, SEC14L1P1, ACADVL, LINC01278, PTGES3, LPO, COL11A2, HLCS, PYCR1, ZNF83, HIVEP3, SMR3B, HLA-F, PCNX2,
COXFA4L2, PLOD1, RING1, CD44, UFC1, ANGPT2, PDE11A, SHTN1, FKBP4, SIDT1, CRKL, H2BC5, ZNF783, CA5BP1, ADCY2, HCP5, GHRH, ARNT2, CDK5RAP3, PLP2, LRPAP1, RND2, TPD52L1, TLX1, ACAN,
PROP1, HTR5A, NBR1, PGGHG, EXT2, ALDH5A1, CS, EIF4G2, PIP, EZH1, PFKFB4, PIGT, TAS2R7, CDK2, UST, PLEKHS1, TUBG2, GPD2, PHKA1, NINL, TMBIM6, NELL2, PLCD1, EGLN3, SORCS3,
SMG9, PLXNA3, HSD17B3, IGSF3, AP1G2, ECH1, TYK2, L3MBTL1, CT55, SCMH1, SLC5A7, CBX1, LRRC1, SYBU, CADM4, ANKH, ZNF112, RBM4, CACNA1I, MID2, ANKZF1, PATJ, KCNA4, GGA2, IBSP,
SNF8, ACACA, TSN, B4GALT3, DMP1, RPS4X, HNF4G, DNASE2B, BTNL2, POU2F3, IFT70A, PIM1, OAZ3, RNH1, PXN, OS9, PPIEL, BLVRB, RUVBL1, BMP1, SNRNP200, PEX6, DVL2, IGFBP3, APLP2,
EHMT2, JPT2, TRPM6, ARHGAP44, LTF, NSUN5, HLA-DMA, KCNN3, CST5, SCAMP3, EPB41L4A, PRR4, RASGRF1, PEX11A, WHRN, ST6GALNAC4, CYP26A1, HDGF, PCDHB1, SERHL2, KAZALD1, TAPBP, LRAT, DOCK9, NCOA1,
CCDC22, NFIX, NIPAL3, LRRC31, GALE, PAFAH2, SORBS2, DXO, BMP4, PPME1, PLEKHB1, ITGA10, LIMK1, AFAP1, RPS6KA6, HLA-B, CWC25, PRB4, DLX4, RABEP1, ZFP2, GDI2, LRP1, RNPEP, PRPF8,
TNK1, ASAP3, CTPS2, PRR14, POLR1E, CYLD, SLC25A1, PBX2P1, BPY2, HYAL4, ITGA5, COLGALT1, TESK1, ERBB3, TBX1, NFE2L1, ARSD, ZNF177, MZF1, CSNK2A2, ACD, PSEN2, BCKDK, CLN3, PBX3,
IFT140, TRIM46, SMUG1, OR52A1, TMC5, UBE2C, PRB3, ZDHHC8BP, CIAO3, KDM4C, HNRNPA2B1, STATH, EPS8L1, RELA, H2BC9, TNR, PPP1R13L, ALDH18A1, USP11, DEPP1, ZNF331, SLC29A1, USP21, MAGEA10, U2SURP,
FRMD4A, PRKCSH, FXYD5

Decreased expression (242):
SNRPF, ATF5, NPHS2, CIAPIN1, BHMT2, XPNPEP2, PAH, MYO16, AFM, CRHBP, ATP5MJ, LST1, ENTREP2, PTRH2, RNPS1, UBE2D2, SHBG, USP2, C7, NDUFC1, CANT1, NRG1, DDIT3, EIF2S1, VDAC1,
GLYAT, SLC66A2, FMO1, NOL11, NAT8B, CYP4A11, OGDHL, G6PC1, FBLN5, HTR2B, CXCL6, MRPL22, SLC12A1, LDB2, RPL26L1, EPHB4, MRPS22, SLIRP, LMO2, UTP11, ALDOB, ZSWIM1, KYAT3, SNRPG, NDUFB3,
CXCR2, EAF2, PKIG, ATP5PO, UQCR11, USP8, THOC7, CCDC69, SLC22A6, ARHGAP24, IGF1, CYP4F2, TIMM13, CD320, EXOC6B, COMMD8, MRPS31, UQCRQ, RNASEH2B, SPON1, PFDN4, UBE2N, ADGRE3, HGF, MFHAS1,
TXNDC9, MRPL46, HPD, TPRKB, NDUFA1, PTH1R, HSD17B11, NDUFB1, TTC1, HYAL1, ERG, FGL1, GEMIN6, MSRA, HAO2, TNFSF4, ENTPD1, PTPRD, MRPL39, SLC2A5, RPS27L, MFAP1, ATOX1, DPYS, GUCY1B1,
NDUFA8, ARID4A, MDH1, NDUFAF4, PLG, NELL1, COX7A2L, SUCLG1, IL33, SREK1IP1, FAM13B, ESF1, ALG5, TIMM9, ATP5PD, ALB, GAREM1, AIF1, PTS, CRYAA, FANCI, HNF4A, UQCRH, SCAND1, SDS,
LMTK1, AGGF1, CCL11, VENTX, GDF10, RPA3, ANXA3, RC3H2, SNRPD1, TIAM2, KRAS, SLC2A2, MRPS11, RECQL, RHO, IRAK3, C1orf50, COXFA4, EMC7, AREG, RGL1, WASHC3, F9, NDUFAF1, SLC34A1,
ASNSD1, APOM, RBBP8, PSMB7, HOXD13, TRIM37, BPTF, LYZL6, MRPL13, RNF44, ASRGL1, MRPL16, MRPL57, FKTN, GCKR, PHF24, MRPL35, EIF2B2, SERPINA6, NUP37, UMOD, COX7C, ARPC5L, TNFRSF8, DUSP7,
UFSP2, ALDH8A1, AFF2, TEX30, GOLPH3L, SLC7A9, SLC22A8, USP14, GUCY1A1, DEFB1, MCF2, SPARC, DAAM1, COX7B, CCR1, NDUFAB1, KCNJ15, PTGER4, MRPS7, C1orf54, RBX1, ORM1, MAML1, GINS2, RAP2A,
TMEM260, PLXNC1, PLAT, RPS21, CLEC1B, GIPC2, RWDD1, CCND1, TXNL1, CRLF2, SLC24A3, HTR2A, TIMM17A, SMURF2, TRIM66, APOH, MMP1, ATP5PB, RPS27A, BBOX1, VRK1, RPS14P3, C9orf78, GM2A, CLINT1,
MC4R, NSL1, TMEM176B, SNX4, PPIC, MMP10, COX7A2, SLC16A7, TSNAX, BEST1, HAO1, PPP1R16B, PCK1, UGT2A3, RAB8B, ADH1B, C1D
